CRCGN014_HEPG2_24H:B05
Homo sapiens, Harmonizome dataset Carcinogenome Chemical Perturbation Carcinogenicity Signatures

dl-menthol 41.0 um perturbation at 24 h in HEPG2 (Carcinogenome)

Set type: small molecule perturbation
Association: gene-small molecule perturbation associations by differential expression of gene following small molecule perturbation
Measurement: gene expression by L1000 assay

Increased expression (34):
MAP7 GSTZ1 BACE2 CHMP6 CHN1 NFATC4 CDPF1 NUDT9 DIPK1A GRB10 CD40 RB1 CDC45 SFTPB SLC22A1 ATP11B ICAM1 C8A GNAI2 MAPKAPK5 KIF20A MYOD1 CEP57 CXCL6 IKZF1
PRSS53 NAXD RDH16 RFNG KCNE4 LIMD2 CYP1A2 WDR62 DNA2

Decreased expression (36):
- CCNB2 (cyclin B2)
- ITFG1 (integrin alpha FG-GAP repeat containing 1)
- LAP3 (leucine aminopeptidase 3)
- CDC20 (cell division cycle 20)
- SLC7A5 (solute carrier family 7 member 5)
- LDHD (lactate dehydrogenase D)
- VAT1 (vesicle amine transport 1)
- SCAND1 (SCAN domain containing 1)
- FABP5 (fatty acid binding protein 5)
- ITGAE (integrin subunit alpha E)
- CCDC86 (coiled-coil domain containing 86)
- ITGB1BP1 (integrin subunit beta 1 binding protein 1)
- DERA (deoxyribose-phosphate aldolase)
- RALB (RAS like proto-oncogene B)
- LOC124907782 (dual specificity protein phosphatase 22)
- RGS2 (regulator of G protein signaling 2)
- HMG20B (high mobility group 20B)
- TLCD3A (TLC domain containing 3A)
- PKIG (cAMP-dependent protein kinase inhibitor gamma)
- LYPLA1 (lysophospholipase 1)
- MRPL15 (mitochondrial ribosomal protein L15)
- LBHD1 (LBH domain containing 1)
- VDAC1 (voltage dependent anion channel 1)
- ASAP2 (ArfGAP with SH3 domain, ankyrin repeat and PH domain 2)
- PAK1IP1 (PAK1 interacting protein 1)
- TAX1BP3 (Tax1 binding protein 3)
- C1QL1 (complement C1q like 1)
- P2RX5 (purinergic receptor P2X 5)
- RBM34 (RNA binding motif protein 34)
- GPN1 (GPN-loop GTPase 1)
- SPATS2 (spermatogenesis associated serine rich 2)
- ADRM1 (ADRM1 26S proteasome ubiquitin receptor)
- NMI (N-myc and STAT interactor)
- CTSD (cathepsin D)
- ACOD1 (aconitate decarboxylase 1)
- CDCP1 (CUB domain containing protein 1)
